CRCGN017_MCF10A.TP53.M_24H:B04
Homo sapiens, Harmonizome dataset Carcinogenome Chemical Perturbation Carcinogenicity Signatures

DMSO perturbation at 24 h in MCF10A.TP53.M (Carcinogenome)

Set type: small molecule perturbation
Association: gene-small molecule perturbation associations by differential expression of gene following small molecule perturbation
Measurement: gene expression by L1000 assay

Increased expression (16):
- ADO (2-aminoethanethiol dioxygenase)
- SNAP25 (synaptosome associated protein 25)
- ST3GAL5 (ST3 beta-galactoside alpha-2,3-sialyltransferase 5)
- AGL (amylo-alpha-1,6-glucosidase and 4-alpha-glucanotransferase)
- RRS1 (regulator of ribosome synthesis 1)
- AGR2 (anterior gradient 2, protein disulphide isomerase family member)
- TGFBR2 (transforming growth factor beta receptor 2)
- TPD52L2 (TPD52 like 2)
- TBPL1 (TATA-box binding protein like 1)
- EXTL2 (exostosin like glycosyltransferase 2)
- STMN2 (stathmin 2)
- NSG2 (neuronal vesicle trafficking associated 2)
- NEFH (neurofilament heavy chain)
- POLE2 (DNA polymerase epsilon 2, accessory subunit)
- ELP4 (elongator acetyltransferase complex subunit 4)
- NUP85 (nucleoporin 85)

Decreased expression (13):
KRT14, LSM5, HYI, HCK, TOMM70, ATP5F1E, BAX, MNX1, CTSH, CYB5R2, KLK1, DRC4, PIGP
